Organism: Homo sapiens
Source: Harmonizome dataset Tahoe Therapeutics Tahoe 100M Perturbation Atlas
Set type: drug perturbation
Association: gene-drug perturbation associations by differential expression of gene following drug perturbation
Measurement: gene expression by RNA-seq

Increased expression (100):
- CXCL8 (C-X-C motif chemokine ligand 8)
- NAMPT (nicotinamide phosphoribosyltransferase)
- HIF1A (hypoxia inducible factor 1 subunit alpha)
- MT2A (metallothionein 2A)
- GBE1 (1,4-alpha-glucan branching enzyme 1)
- FAT1 (FAT atypical cadherin 1)
- ITGA2 (integrin subunit alpha 2)
- HSP90AA1 (heat shock protein 90 alpha family class A member 1)
- HIVEP2 (HIVEP zinc finger 2)
- HNRNPH1 (heterogeneous nuclear ribonucleoprotein H1)
- PRRC2C (proline rich coiled-coil 2C)
- INSIG1 (insulin induced gene 1)
- DCBLD2 (discoidin, CUB and LCCL domain containing 2)
- NPC1 (NPC intracellular cholesterol transporter 1)
- SMAD3 (SMAD family member 3)
- MCTP1 (multiple C2 and transmembrane domain containing 1)
- CDCP1 (CUB domain containing protein 1)
- OSMR (oncostatin M receptor)
- NFKB1 (nuclear factor kappa B subunit 1)
- IL6ST (interleukin 6 cytokine family signal transducer)
- DDX5 (DEAD-box helicase 5)
- ACTR3 (actin related protein 3)
- WDR26 (WD repeat domain 26)
- PPP1R15B (protein phosphatase 1 regulatory subunit 15B)
- ZFP36 (ZFP36 zinc finger CCCH-type)
- RB1CC1 (RB1 inducible coiled-coil 1)
- CAB39 (calcium binding protein 39)
- FBXL5 (F-box and leucine rich repeat protein 5)
- AGFG1 (ArfGAP with FG repeats 1)
- UQCRB (ubiquinol-cytochrome c reductase binding protein)
- MCL1 (MCL1 apoptosis regulator, BCL2 family member)
- GPAT3 (glycerol-3-phosphate acyltransferase 3)
- FAF2 (Fas associated factor family member 2)
- NIPBL (NIPBL cohesin loading factor)
- ARHGEF12 (Rho guanine nucleotide exchange factor 12)
- TRA2B (transformer 2 beta homolog)
- PTBP2 (polypyrimidine tract binding protein 2)
- ABCA1 (ATP binding cassette subfamily A member 1)
- MAP4K4 (mitogen-activated protein kinase kinase kinase kinase 4)
- MGST1 (microsomal glutathione S-transferase 1)
- RUNX1 (RUNX family transcription factor 1)
- PLAUR (plasminogen activator, urokinase receptor)
- ADAM17 (ADAM metallopeptidase domain 17)
- POLR2A (RNA polymerase II subunit A)
- SMOX (spermine oxidase)
- GPCPD1 (glycerophosphocholine phosphodiesterase 1)
- PER1 (period circadian regulator 1)
- ITGB1 (integrin subunit beta 1)
- MTMR3 (myotubularin related protein 3)
- USP53 (ubiquitin specific peptidase 53)
- RAB28 (RAB28, member RAS oncogene family)
- UBE2E2 (ubiquitin conjugating enzyme E2 E2)
- MAN2A1 (mannosidase alpha class 2A member 1)
- MAP2K4 (mitogen-activated protein kinase kinase 4)
- HNRNPK (heterogeneous nuclear ribonucleoprotein K)
- BMAL2 (basic helix-loop-helix ARNT like 2)
- MKI67 (marker of proliferation Ki-67)
- HNRNPH3 (heterogeneous nuclear ribonucleoprotein H3)
- SAMD4A (sterile alpha motif domain containing 4A)
- MAP3K5 (mitogen-activated protein kinase kinase kinase 5)
- SRPK1 (SRSF protein kinase 1)
- STK38L (serine/threonine kinase 38 like)
- FLNA (filamin A)
- TRIP12 (thyroid hormone receptor interactor 12)
- FOXP1 (forkhead box P1)
- GAS2L3 (growth arrest specific 2 like 3)
- PAG1 (phosphoprotein membrane anchor with glycosphingolipid microdomains 1)
- ZC3H11A (zinc finger CCCH-type containing 11A)
- HDAC9 (histone deacetylase 9)
- PPP2R2D (protein phosphatase 2 regulatory subunit Bdelta)
- SFPQ (splicing factor proline and glutamine rich)
- CHD1L (chromodomain helicase DNA binding protein 1 like)
- CSGALNACT2 (chondroitin sulfate N-acetylgalactosaminyltransferase 2)
- DOCK5 (dedicator of cytokinesis 5)
- ARRDC3 (arrestin domain containing 3)
- BIRC3 (baculoviral IAP repeat containing 3)
- HSPH1 (heat shock protein family H (Hsp110) member 1)
- SS18 (SS18 subunit of BAF chromatin remodeling complex)
- OGT (O-linked N-acetylglucosamine (GlcNAc) transferase)
- ITGB5 (integrin subunit beta 5)
- MAML2 (mastermind like transcriptional coactivator 2)
- ANGPTL4 (angiopoietin like 4)
- HNRNPA2B1 (heterogeneous nuclear ribonucleoprotein A2/B1)
- CHIC2 (cysteine rich hydrophobic domain 2)
- BOD1L1 (biorientation of chromosomes in cell division 1 like 1)
- ATXN1 (ataxin 1)
- SRSF5 (serine and arginine rich splicing factor 5)
- ITGAV (integrin subunit alpha V)
- DBF4 (DBF4-CDC7 kinase regulatory subunit)
- ZC3H12C (zinc finger CCCH-type containing 12C)
- MAPK8 (mitogen-activated protein kinase 8)
- SOX5 (SRY-box transcription factor 5)
- KIAA1217 (KIAA1217)
- PCNX1 (pecanex 1)
- HNRNPA3 (heterogeneous nuclear ribonucleoprotein A3)
- FRYL (FRY like transcription coactivator)
- KDM6B (lysine demethylase 6B)
- CCNL1 (cyclin L1)
- DNMBP (dynamin binding protein)
- OGA (O-GlcNAcase)

Decreased expression (100):
- CYP1B1 (cytochrome P450 family 1 subfamily B member 1)
- FN1 (fibronectin 1)
- PTMA (prothymosin alpha)
- SQSTM1 (sequestosome 1)
- GAPDH (glyceraldehyde-3-phosphate dehydrogenase)
- FTH1 (ferritin heavy chain 1)
- NRG1 (neuregulin 1)
- FTL (ferritin light chain)
- ERO1A (endoplasmic reticulum oxidoreductase 1 alpha)
- HSPA5 (heat shock protein family A (Hsp70) member 5)
- HILPDA (hypoxia inducible lipid droplet associated)
- CANX (calnexin)
- ZSWIM6 (zinc finger SWIM-type containing 6)
- TRIO (trio Rho guanine nucleotide exchange factor)
- P4HB (prolyl 4-hydroxylase subunit beta)
- LMNA (lamin A/C)
- RAI14 (retinoic acid induced 14)
- TMSB4X (thymosin beta 4 X-linked)
- CXCL1 (C-X-C motif chemokine ligand 1)
- PTGS2 (prostaglandin-endoperoxide synthase 2)
- ZC3HAV1 (zinc finger CCCH-type containing, antiviral 1)
- RICTOR (RPTOR independent companion of MTOR complex 2)
- KMT2C (lysine methyltransferase 2C)
- P4HA1 (prolyl 4-hydroxylase subunit alpha 1)
- GLIS3 (GLIS family zinc finger 3)
- IFI27 (interferon alpha inducible protein 27)
- S100A10 (S100 calcium binding protein A10)
- RAB1A (RAB1A, member RAS oncogene family)
- TBC1D8 (TBC1 domain family member 8)
- ZNF292 (zinc finger protein 292)
- TTC3 (tetratricopeptide repeat domain 3)
- MKLN1 (muskelin 1)
- COPA (coat protein complex I subunit alpha)
- TMSB10 (thymosin beta 10)
- NOP58 (NOP58 ribonucleoprotein)
- HSP90AB1 (heat shock protein 90 alpha family class B member 1)
- ZFP36L1 (ZFP36 like 1 zinc finger CCCH-type)
- RAB7A (RAB7A, member RAS oncogene family)
- CD55 (CD55 molecule (Cromer blood group))
- SYT1 (synaptotagmin 1)
- CALR (calreticulin)
- SUCO (SUN domain containing ossification factor)
- DSTN (destrin, actin depolymerizing factor)
- ARF1 (ARF GTPase 1)
- KMT2E (lysine methyltransferase 2E (inactive))
- SPAG9 (sperm associated antigen 9)
- S100A6 (S100 calcium binding protein A6)
- NPEPPS (aminopeptidase puromycin sensitive)
- RBPJ (recombination signal binding protein for immunoglobulin kappa J region)
- ARIH1 (ariadne RBR E3 ubiquitin protein ligase 1)
- BHLHE40 (basic helix-loop-helix family member e40)
- KDM5B (lysine demethylase 5B)
- TPT1 (tumor protein, translationally-controlled 1)
- LOC102724023 (glutamine amidotransferase class 1 domain containing 3B)
- AOPEP (aminopeptidase O (putative))
- EPS8 (EGFR pathway substrate 8, signaling adaptor)
- RAD21 (RAD21 cohesin complex component)
- HMGA2 (high mobility group AT-hook 2)
- KCNQ5 (potassium voltage-gated channel subfamily Q member 5)
- HSP90B1 (heat shock protein 90 beta family member 1)
- GNAS (GNAS complex locus)
- STC2 (stanniocalcin 2)
- OSBPL8 (oxysterol binding protein like 8)
- YBX3 (Y-box binding protein 3)
- EXT1 (exostosin glycosyltransferase 1)
- QKI (QKI, KH domain containing RNA binding)
- GPBP1 (GC-rich promoter binding protein 1)
- SPDYA (speedy/RINGO cell cycle regulator family member A)
- CTBP2 (C-terminal binding protein 2)
- RERE (arginine-glutamic acid dipeptide repeats)
- SLC5A3 (solute carrier family 5 member 3)
- CADM1 (cell adhesion molecule 1)
- SCD (stearoyl-CoA desaturase)
- COG5 (component of oligomeric golgi complex 5)
- MARCHF6 (membrane associated ring-CH-type finger 6)
- RACK1 (receptor for activated C kinase 1)
- DNAJC1 (DnaJ heat shock protein family (Hsp40) member C1)
- GNB1 (G protein subunit beta 1)
- GLG1 (golgi glycoprotein 1)
- TXNIP (thioredoxin interacting protein)
- NCOA7 (nuclear receptor coactivator 7)
- ASH1L (ASH1 like histone lysine methyltransferase)
- PLEKHA5 (pleckstrin homology domain containing A5)
- SEC24A (SEC24 homolog A, COPII component)
- ERRFI1 (ERBB receptor feedback inhibitor 1)
- SLC38A2 (solute carrier family 38 member 2)
- SYNE2 (spectrin repeat containing nuclear envelope protein 2)
- H1-0 (H1.0 linker histone)
- TBL1XR1 (TBL1X/Y related 1)
- ARHGAP35 (Rho GTPase activating protein 35)
- ABL2 (ABL proto-oncogene 2, non-receptor tyrosine kinase)
- STAU1 (staufen double-stranded RNA binding protein 1)
- CRIM1 (cysteine rich transmembrane BMP regulator 1)
- GRB10 (growth factor receptor bound protein 10)
- GFPT1 (glutamine--fructose-6-phosphate transaminase 1)
- KLHL24 (kelch like family member 24)
- HLA-B (major histocompatibility complex, class I, B)
- TFG (trafficking from ER to golgi regulator)
- ADIPOR2 (adiponectin receptor 2)
- LOC112694756 (uncharaterized LOC112694756)

Gene list: Ouabain (Octahydrate)_SW 900
Ouabain (Octahydrate) perturbation in SW 900 cell line (Tahoe Therapeutics)
